BOD1
Homo sapiens, CM4AI KOLF21J CRISPRi Gene Perturbation Atlas, Harmonizome

Up-regulated genes (190):
GABARAP, UPK1B, SLC18A1, MMP10, KLK2, WNT8B, MBOAT4, GREP1, UGT1A9, FCAR, UGT1A8, EBF2, NR2F6, GPR149, DCT, NIM1K, TAPBPL, ANKRD34A, TBC1D3B, GZMM, SRP9, OR5V1, TP63, PRTN3, ELOVL4,
LYZ, P2RX1, FAM90A26, ITGA10, MOBP, HAVCR1, CNTN6, ERVFRD-1, YY1, SPI1, HMX3, TWIST1, ADGRG4, ACTG1, NUTM2D, SCAF1, EMX2, LPA, KLHL1, PPDPF, SLC23A1, CREB3L3, GSC, OR56A3, ELFN2,
CYP3A4, PCDHGA12, KRT15, RHOJ, CFAP45, FCMR, RAMP1, MMP12, KNG1, PENK, CD3E, INSRR, SH2D6, TBC1D21, SCG5, MOV10L1, ZCCHC12, TSSK4, MRO, NR1I3, CLEC20A, EREG, ZIC4, GABRB2, NYX,
RNASE9, TG, PNLDC1, HRNR, H3-5, SOST, EPHA4, OR13G1, CLXN, DHRS7C, PLA2G4E, GAGE12F, MS4A13, KRT17, ARL3, ZNF12, TLR9, MAGEB17, SLC4A1, GYPB, SPATA4, SSR3, RIMBP2, PLEKHA1, APOBEC3H,
CTXND2, FOXD1, TPT1, C19orf47, RNF183, AADACL3, SEC11A, CFAP99, TLR6, CFB, ITGBL1, PPP1R3C, TMEM273, HTRA4, TUT7, SGCA, IL6, TMPRSS11F, LILRB3, ANAPC15, OR2AG2, TUBA3E, GSG1L2, TRPC7, MYMK,
NAT2, DOCK6, SPADH, FAM161B, TFIP11, IL5, KCNJ8, NSMF, PRSS55, OR2AT4, CELA3B, CEACAM6, ELOA2, PKHD1L1, DDX25, R3HDML, RSAD2, SQOR, APAF1, GRXCR2, NEUROG2, EOLA1, DHRS9, FDFT1, DMRT1,
MAJIN, KCNA4, TGM6, OR52E5, MS4A15, ABCC12, CBFA2T3, KCNA5, PAGE2, ASGR2, SLC16A2, H1-4, ANXA8L1, SYCP1, POU3F2, H3-4, COL6A5, PAGE4, ZNF804A, CIMIP7, JPH1, CD163, BATF2, POLR2J2, TMEM89,
NUTF2, TMPRSS3, TTC9B, VMAC, WDR87, DSPP, GCOM1, SUMO2, LRRIQ4, WFDC10A, EPGN, ALDH3B2, STXBP5, TBC1D28, ERH
